metaraminol-4692
Homo sapiens, Harmonizome dataset CMAP Signatures of Differentially Expressed Genes for Small Molecules

Set type: small molecule perturbation
Association: gene-small molecule associations by differential expression of gene following small molecule perturbation
Measurement: gene expression by microarray

Increased expression (98):
ITPR1, KLF2, LAMP1, GLP1R, RBBP6, CFAP69, TCP11L1, RPL10L, EVA1B, LIMK2, GPLD1, MAL, NEMP1, MATN3, SRD5A3, GALC, BMP1, ANAPC5, ANAPC13, DFFB, NFKBIL1, ARHGEF11, QKI, INPP4A, WWP2,
QTMAN, PDPR, DPF1, CD6, CREM, IRS2, NME5, ZNF419, CACFD1, TRIM36, PLD2, PRKD1, KCNN2, SERHL2, OPLAH, GNG13, IL11, BCL2L11, GID4, TBX3, PTBP3, CCDC68, PDK3, PDE1C, TFF2,
CST6, NR4A2, COQ8B, RAB30, MSMB, AAK1, SAP30, MTRF1L, DNAJC4, YTHDC2, DSC2, GNA15, KRAS, BLTP1, PHLDB1, RAI2, NOP16, FSCN1, GYG2, TCF3, CNOT4, GPR143, PCDHA5, SLC20A2, ANGEL2,
TRIM10, NGDN, PSG6, BET1L, KRT6B, PTHLH, CACNA1I, SERPINA5, FFAR2, CXCR4, C2orf72, PLVAP, TMCO6, CCDC121, OSGIN1, RUNX3, LTBP4, SLC7A9, RB1CC1, NCALD, PDIA2, AMPD3, NFKB2

Decreased expression (97):
A4GALT, ABI3BP, ALPK1, ASH1L, ATP8B2, BBC3, C22orf46P, CDHR2, CENPO, CIRSR, CLCN6, CLIC2, CNKSR1, CNR2, CPTP, CSTA, CUZD1, CYP4F11, DCAF13, DNALI1, DRD1, DSPP, DYSF, ERCC4, EYA3,
FGF23, FLJ21369, FLT4, GAMT, GATA4, GFPT2, GINS4, GUSBP3, H1-3, HIVEP3, HOXC8, IFT140, INF2, IPO8, ITGA2, ITGA3, KCNK12, KDM8, KPNA5, KRT31, LAMA3, LINC03124, LOC202181, LSM14B, MAPKBP1,
MED18, MFSD11, MRNIP, MYLK, NACA2, NAG18, NEUROD1, NEUROD4, OR7E47P, PAFAH1B2, PAIP2B, PDE6B, PGP, PIDD1, PKD1L1-AS1, PLEKHO1, POM121, PRB3, PRKACG, RAB3A, RCAN3, RIN1, RNF208, SAA3P, SCAI,
SEMA4A, SLC12A8, SNHG3, SPINK1, SPTLC3, STAG3L1, SUZ12P1, TANC2, TAP1, TDRD12, TMEM212, TNFSF9, UBQLN4, VASH2, WDR76, XRCC2, ZCCHC24, ZNF205, ZNF428, ZNF574, ZNF652, ZNF669
